CRCGN015_MCF10A.TP53.M_24H:N21
Homo sapiens, Harmonizome dataset Carcinogenome Chemical Perturbation Carcinogenicity Signatures

DMSO perturbation at 24 h in MCF10A.TP53.M (Carcinogenome)

Set type: small molecule perturbation
Association: gene-small molecule perturbation associations by differential expression of gene following small molecule perturbation
Measurement: gene expression by L1000 assay

Increased expression (70):
STIMATE, ST3GAL5, ID2, PCK2, TIMM17B, MELK, ID1, HSD17B11, CAPN1, PDLIM1, C2CD2, FUT1, MNDA, HEMK2, GNA15, TMEM106B, ZNF207, YTHDF1, SLC30A1, EMC8, IMP4, MMP2, SRSF4, ITGAM, XAF1,
NRTN, TMEM50B, GIN1, CSGALNACT2, CYB5B, CYBB, GAREM1, PIM2, CCNB1, POP7, LY6E, CDK8, IGFBP2, MX2, TRIT1, GOLT1B, CSNK1G3, CCNE1, NAA16, NR2F1, KLRB1, CASP1, STARD7, OAS3, CRLF3,
UPK1A, ALG11, CPOX, DFFA, ADIRF, WDR12, IGF2, MS4A4A, GPKOW, UGDH, MS4A6A, MOB4, KAT2B, ISL1, TMEM248, IL10RA, VTI1B, ADAR, B4GALT5, SIGLEC1

Decreased expression (122):
TCTA, HSPA1A, PPP2R3C, KDM3A, GRWD1, HIF1A, CORO1A, TSHB, ALDH7A1, CLCNKA, FOXRED2, VILL, PCDHGA5, LOC107985101, IRGQ, TOM1, SPAG7, CSH2, EEIG1, RPS5, CD5, SPDEF, PHACTR1, LZTR1, ARMC6,
CLDN8, ACADM, LY6G5C, GABRB1, CWC25, HIVEP2, BCL2L2, GREB1L, TP53BP1, GOLGA3, SPECC1L, GH1, ELAPOR1, CEP85, LOC122539214, FSHB, CYP46A1, ATP6V1E1, TAOK3, CSHL1, MYL1, DDX5, MRPS16, MVP, ACADVL,
NEDD4L, SLC17A4, TNFAIP6, ANGPTL4, MNMIP1, LETMD1, PSMD9, ZNF747, RBM19, DUSP14, HLA-A, MYO9A, ZNF26, PSMB6, ITPKC, KIF3B, GATB, COX7A1, CKM, PPIL2, HSDL2, TPST2, BORCS8, CLCNKB, EBLN2,
POLR2F, TNK1, CD207, MYH7B, ERC1, CCDC9, KPTN, LHX6, BSPRY, PSMD2, WDR4, GH2, ABCB9, ACTA1, DDTL, DYNC1H1, ZNF324, YTHDF3, GPA33, YIF1B, PRKCQ, SUN2, HSD17B3, SPTBN4, ATP6V0A4,
RDH5, BTNL8, ASPSCR1, CXCR1, CCHCR1, VPS13D, DYSF, CLN6, SMIM5, MAN1B1, FLOT1, PHC1, GUCA2A, SPATA2, ATP8A1, IP6K2, MYBPH, FZD7, TRPV6, ZCWPW1, BCL2L13, HDAC5
